Gene set: Gly-His-Lys-6575
Species: Homo sapiens
Database: Harmonizome dataset CMAP Signatures of Differentially Expressed Genes for Small Molecules
Set type: small molecule perturbation
Association: gene-small molecule associations by differential expression of gene following small molecule perturbation
Measurement: gene expression by microarray

Increased expression (99):
REEP1, ZNF654, KLHL20, CASK, CREB1, GART, MED16, SCML1, FAS, CLGN, STMN1, PCGF2, PRKDC, ATP9A, CRABP1, KATNBL1, NEK1, TUBA3C, THAP1, PRKAR1A, SEMA4A, ZNF492, SNX3, TBC1D31, HAUS5,
TRIM66, SIGMAR1, ZNF107, RPRD1A, ZFYVE26, FAM86C1P, PEX19, SIRT3, SYNRG, TIMM44, SLC16A3, CENPA, LYST, LSM14A, KDM4C, BRWD1, PDE4DIP, NDST2, CCNG2, ZBTB22, MKRN2, GSTM2, FBXO42, NPR2, CCNO,
FZD3, DOCK1, AP4S1, PPM1F, NKIRAS2, CEP43, FOXD1, SCARB2, IFT140, EDEM3, RPP25, GGA1, STX2, ABHD3, SUPT7L, ATF2, CDKN2C, BCL9, DST, LGALS3BP, CTNS, MXD4, LHX2, INO80B, COCH,
GUF1, SLC25A21, DNAJC8, PARVA, CDYL, DHRS3, NCK1, STX5, FAM30A, CILK1, SOCS6, SDHC, GCDH, NPY1R, CHST7, NFYC, POT1, POFUT1, HDGFL3, ADK, PIM2, TBC1D8, BICD1, MAPKBP1

Decreased expression (95):
ZNF205, HDAC7, RCC1L, TMEM120B, SLC25A23, RNF121, NR1H3, A2M, EDC3, CTSF, IRF6, LOC100287590, LMNB1, USP19, KRT31, ARPIN, QTRT1, PADI1, PEX26, ARHGEF16, RFPL3, PTPRU, UBOX5, EMSY, ELAPOR1,
FBXO31, COPZ2, SLC26A6, LDB1, PTP4A3, SLC35C1, ZNF816, MAPK3, CCS, H3C2, LMCD1, NR1H2, PLTP, POMT2, CLCN2, GRTP1, MVD, PDLIM2, RASSF1, ZBTB48, GPRASP3, PLPP2, CHRNB2, TENT5C, LRFN3,
H1-3, MYO1F, RANGRF, ISYNA1, UBQLN4, CRYBB2P1, PARP12, SAA3P, UNC119, TOP6BL, MRPL44, UBTD1, RNPEPL1, ZNF551, FHIP2B, FMO4, MICAL3, SCYL2, NT5DC3, GNG4, FSTL3, TCTN1, CAPG, LAMP3, XK,
USP20, TBC1D17, LHX6, ALG12, XAB2, NR1D2, TMEM158, AP4M1, LRP5, LGALS4, ZDHHC11, TUT1, DGCR11, FBXL15, LINC00115, PGPEP1, TRIM68, DPY19L1P1, STK16, ATG7
